Gene set: Paclitaxel
Species: Homo sapiens
Database: Enrichr library LINCS L1000 Chem Pert Consensus Sigs
Set type: genes differentially expressed after treatment with a drug or compound
Resource: https://maayanlab.cloud/sigcom-lincs/#/Download

Up-regulated or higher (239):
GNA11, SLC39A8, PARP8, TNFRSF12A, MT2A, SH2B3, CXCL2, PLK2, PSMD9, S100A10, UBE2S, FERMT2, U2AF1, NNMT, CRYAB, DLGAP5, RUBCNL, EPB41L4B, TOX3, CLDN8, COCH, RRS1, EBAG9, AZGP1, ZIC1,
ITGA3, DDX39A, JPT1, TBC1D8, REEP5, NOP16, PNMA8A, PSRC1, ANXA3, CAPN2, ZYX, FGF13, FXYD5, BIRC5, SEC62, SNX10, ESF1, PODXL, SMAD3, MYBL1, DDX10, CCDC59, PTX3, SCD5, CXCL8,
TCL1A, PXN, TIMM13, SERPINA5, SMTN, PBK, ITGA5, KPNB1, MLPH, ABCG1, NAA15, MT1G, GRB14, CDKN3, PNO1, CCDC86, MMP7, AMZ2, REXO2, MT1E, CCNB2, CXCL1, TPM1, NDC80, SFRP1,
PRKCA, HMG20B, GLIPR1, UTP14A, TUBB6, FAM171A1, LTF, FLNA, E2F5, LBR, OLFM4, MT1F, PFKP, MT1M, ALCAM, PCDH9, TFF1, USP13, GPM6B, KPNA4, CAV1, ACTN4, CCN1, RELB, ACTC1,
GABRP, DLC1, RARRES1, P3H2, ETF1, KRT14, SLC35F2, CDC20, FOSL1, PSMD12, SCUBE2, TPD52L2, GSPT1, JCHAIN, MXRA7, CLIC1, DIRAS3, TPM4, TPSB2, LRRC59, ZNF512B, DNAJC2, KLK11, WT1, COL4A5,
PPP1R14B, DRAP1, RRP1B, RPL36AL, KLK10, APOBEC3B, VTCN1, ARL4A, PTBP2, MT1H, BAG2, LEFTY1, NT5E, LOXL2, STAR, CD14, NMU, GPRC5B, AGAP1, PIEZO1, WWC1, AURKA, GPM6A, TBC1D1, CDKN1A,
WSB2, CD69, BUB1, JMJD6, POLR3E, MTIF2, APOD, RNASE6, RTCA, PTTG1IP, HOMER1, ASAP2, PITRM1, EMC8, TRIM14, HACD1, COTL1, LARS2, TGFB1, KIF5B, CAB39, TPSAB1, JADE2, AXL, CCNB1,
RALA, MT1X, CX3CR1, ANPEP, BIRC3, SDC2, PLK1, RGCC, MICAL2, PRKAR2B, F3, MBNL1, MYO5A, EMP3, PADI2, PHLDA1, MT1HL1, DES, CCNA2, TIMP1, SYNCRIP, CAVIN1, CSGALNACT1, KIF20A, ACTN1,
RPL26L1, ACTG2, ARHGAP6, DEPDC1, SATB2, NXF3, KIF23, MYH11, GAL, KIF14, LSM7, LMO4, EBNA1BP2, PROM1, RGS10, NELL2, RUVBL2, BIK, PDZK1IP1, COL4A6, CAV2, ODC1, KLK2, KPNA2, ANKRD27,
TMEM158, TUBB2A, CCL20, EIF3B, SENP6, DLK1, CXCL3, COBL, PDGFC, PPP3CA, MYB, ITGA6, CLDN3, SRPX

Down-regulated or lower (247):
ACKR3, ADM, AGT, AHCY, AKR1A1, AKR1B10, AKR1C1, AKR1C2, AKR1C3, ALDH1A1, ALDH2, ALDH3A1, ALDOC, ANG, AP3M2, ASPN, ATP10D, ATP1B1, BAHCC1, BEX4, BGN, BNIP3L, BTBD3, C1R, C1S,
C4BPA, CADM1, CASP2, CBX5, CCNE2, CCNF, CD99, CDC45, CDCA4, CDK1, CDK2, CES1, CFH, CHEK2, COL3A1, COXFA4L2, CPS1, CRIP1, CRYL1, CST3, CSTA, CTSA, CTSK, CYB5A, CYP4F3,
DACT1, DCAF16, DCN, DDIT3, DDIT4, DDX11, DEPP1, DHFR, DNAJB1, DNAJB9, DNTT, DTL, DUSP11, DUSP2, DUSP6, EAPP, ECHDC2, EIF1AY, EIF3L, ENO2, EPHX3, ERGIC3, FANCG, FBXO3, FEN1,
FIS1, FMO2, FMO3, FOXJ3, FRY, GADD45B, GALNT6, GATM, GCH1, GINS1, GNPDA1, GOLGA7, GPC3, GSPT2, GSTA4, GSTM3, GSTT1, HADH, HBB, HBP1, HELLS, HES1, HILPDA, HNRNPH2, HOPX,
HOXA10, HOXA5, HSPA1A, HSPA2, HSPA6, IDH1, IDH2, IFI44L, IFI6, IFITM1, IGF2BP2, IGFBP5, IMPA2, INHBA, INSIG1, INSIG2, IRF9, JUND, KCNE4, KCNJ2, KDELR3, KDM5D, L1CAM, LAMP2, LAMP5,
LBH, LPCAT1, LRRC41, LUM, MAGED1, MAGT1, MAN2A1, MARCKSL1, MCM2, MCM3, MCM4, MCM5, MCM6, MELK, MFAP4, MLLT11, MN1, MOAP1, MORC4, MOSPD1, MPZL2, MSH6, MSMO1, MTHFD2, MX1,
MXI1, MXRA5, MYH10, NISCH, NOP53, NOTCH3, NREP, NUSAP1, OAT, OGT, OSER1, P4HA1, P4HA2, PCLAF, PCNA, PCSK5, PDGFRL, PDIA6, PDK3, PEX11B, PFDN5, PGD, PGK1, PHGDH, PHKA2,
PIM1, PLCXD1, PMM1, POLA1, PPP1R3C, PRDX2, PSAP, PTGIS, RAD51AP1, RAD9A, RBBP4, RFC4, RHOBTB1, RNMT, RP2, RPS25, RPS4Y1, RRM2, RUFY3, SCGB1A1, SELENOP, SERPINB3, SFTPA2, SKP2, SLC17A3,
SLC1A4, SLC25A6, SLC37A4, SNX11, SSPN, SST, STAT1, STMN2, TBX3, TCIM, THBS2, TM2D3, TMED10, TMEM106C, TMEM14A, TMEM165, TMEM38B, TMEM45A, TMEM97, TMPO, TOMM70, TOP2A, TOPBP1, TRIB1, TSPAN8,
TST, TUBB, TXNDC9, TYMS, UBE2A, UBE2C, UBQLN2, UCP2, UNG, VCAM1, VLDLR, VPS35, VPS72, WDTC1, WEE1, YPEL5, ZBED1, ZBTB35, ZBTB5, ZNF586, ZSCAN18, ZWINT
